# CPC016 A375 6H-strophantine octahydrate-10.0

Organism: Homo sapiens
Source: Enrichr library LINCS L1000 Chem Pert
Set type: genes differentially expressed after treatment with a drug or compound
Resource: https://clue.io/

Up-regulated or higher (74):
- ABCG1 (ATP binding cassette subfamily G member 1)
- AK2 (adenylate kinase 2)
- AMDHD2 (amidohydrolase domain containing 2)
- ANGPTL2 (angiopoietin like 2)
- ANKRD36BP2 (ankyrin repeat domain 36B pseudogene 2)
- AP2S1 (adaptor related protein complex 2 subunit sigma 1)
- APOO (apolipoprotein O)
- ARHGAP28 (Rho GTPase activating protein 28)
- ARHGAP33 (Rho GTPase activating protein 33)
- ARHGAP35 (Rho GTPase activating protein 35)
- ARID5B (AT-rich interaction domain 5B)
- ARRB2 (arrestin beta 2)
- ATP11A (ATPase phospholipid transporting 11A)
- ATPAF2 (ATP synthase mitochondrial F1 complex assembly factor 2)
- AURKA (aurora kinase A)
- BAP1 (BRCA1 associated deubiquitinase 1)
- BCLAF1 (BCL2 associated transcription factor 1)
- BTBD3 (BTB domain containing 3)
- C5 (complement C5)
- CA14 (carbonic anhydrase 14)
- CA4 (carbonic anhydrase 4)
- CACNG4 (calcium voltage-gated channel auxiliary subunit gamma 4)
- CACNG5 (calcium voltage-gated channel auxiliary subunit gamma 5)
- CARMIL1 (capping protein regulator and myosin 1 linker 1)
- CASP5 (caspase 5)
- CCDC81 (coiled-coil domain containing 81)
- CCL25 (C-C motif chemokine ligand 25)
- CD44 (CD44 molecule (IN blood group))
- CDC40 (cell division cycle 40)
- CDKN2A (cyclin dependent kinase inhibitor 2A)
- CEP131 (centrosomal protein 131)
- CHD8 (chromodomain helicase DNA binding protein 8)
- CTBP1 (C-terminal binding protein 1)
- EBF2 (EBF transcription factor 2)
- EED (embryonic ectoderm development)
- EGFR (epidermal growth factor receptor)
- EN1 (engrailed homeobox 1)
- FOXO1 (forkhead box O1)
- FRY (FRY microtubule binding protein)
- GABRA3 (gamma-aminobutyric acid type A receptor subunit alpha3)
- GCFC2 (GC-rich sequence DNA-binding factor 2)
- GLP2R (glucagon like peptide 2 receptor)
- GNB2 (G protein subunit beta 2)
- GPR107 (G protein-coupled receptor 107)
- GPR137 (G protein-coupled receptor 137)
- GPR22 (G protein-coupled receptor 22)
- GTSE1 (G2 and S-phase expressed 1)
- H4C4 (H4 clustered histone 4)
- HDAC6 (histone deacetylase 6)
- HEMK1 (HemK methyltransferase 1, mitochondrial release factors N(5)-glutamine)
- HNF4G (hepatocyte nuclear factor 4 gamma)
- HOXA1 (homeobox A1)
- JPT2 (Jupiter microtubule associated homolog 2)
- LAP3 (leucine aminopeptidase 3)
- MPIG6B (megakaryocyte and platelet inhibitory receptor G6b)
- NABP1 (nucleic acid binding protein 1)
- NRF1 (nuclear respiratory factor 1)
- NUSAP1 (nucleolar and spindle associated protein 1)
- OTUB1 (OTU deubiquitinase, ubiquitin aldehyde binding 1)
- P4HA2 (prolyl 4-hydroxylase subunit alpha 2)
- PGRMC1 (progesterone receptor membrane component 1)
- PPIL2 (peptidylprolyl isomerase like 2)
- PRKAG2 (protein kinase AMP-activated non-catalytic subunit gamma 2)
- PWP1 (PWP1 homolog, endonuclein)
- RAC2 (Rac family small GTPase 2)
- RAD50 (RAD50 double strand break repair protein)
- REG1CP (regenerating family member 1 gamma, pseudogene)
- TAF1A (TATA-box binding protein associated factor, RNA polymerase I subunit A)
- TLCD3A (TLC domain containing 3A)
- UBE2C (ubiquitin conjugating enzyme E2 C)
- UBQLN2 (ubiquilin 2)
- UTP14A (UTP14A small subunit processome component)
- ZC3H7B (zinc finger CCCH-type containing 7B)
- ZNF91 (zinc finger protein 91)

Down-regulated or lower (41):
- VIPAS39 (VPS33B interacting protein, apical-basolateral polarity regulator, spe-39 homolog)
- ACTL7A (actin like 7A)
- PCM1 (pericentriolar material 1)
- ABHD6 (abhydrolase domain containing 6, acylglycerol lipase)
- CANT1 (calcium activated nucleotidase 1)
- EGFR (epidermal growth factor receptor)
- TAT (tyrosine aminotransferase)
- DICER1 (dicer 1, ribonuclease III)
- AMACR (alpha-methylacyl-CoA racemase)
- ARHGAP15 (Rho GTPase activating protein 15)
- DMAC2L (distal membrane arm assembly component 2 like)
- CASP1 (caspase 1)
- ZXDB (zinc finger X-linked duplicated B)
- ZXDC (ZXD family zinc finger C)
- ATF7IP (activating transcription factor 7 interacting protein)
- TUBB6 (tubulin beta 6 class V)
- HFE (homeostatic iron regulator)
- HSPH1 (heat shock protein family H (Hsp110) member 1)
- PLEKHH3 (pleckstrin homology, MyTH4 and FERM domain containing H3)
- PFKL (phosphofructokinase, liver type)
- IPO9 (importin 9)
- LDLRAP1 (low density lipoprotein receptor adaptor protein 1)
- YBX1 (Y-box binding protein 1)
- BHLHE40 (basic helix-loop-helix family member e40)
- MELK (maternal embryonic leucine zipper kinase)
- ETF1 (eukaryotic translation termination factor 1)
- ID4 (inhibitor of DNA binding 4)
- CEP135 (centrosomal protein 135)
- HNRNPH2 (heterogeneous nuclear ribonucleoprotein H2)
- LYRM1 (LYR motif containing 1)
- ANK1 (ankyrin 1)
- API5 (apoptosis inhibitor 5)
- ADCY9 (adenylate cyclase 9)
- EML3 (EMAP like 3)
- ART3 (ADP-ribosyltransferase 3 (inactive))
- DAXX (death domain associated protein)
- NPFFR1 (neuropeptide FF receptor 1)
- BRD3OS (BRD3 opposite strand)
- CENPC (centromere protein C)
- IL6ST (interleukin 6 cytokine family signal transducer)
- DOCK6 (dedicator of cytokinesis 6)
